Organism: Mus musculus
Source: Enrichr library TF Perturbations Followed by Expression
Set type: genes differentially expressed after knockdown, knockout, mutation or overexpression of the named gene
Resource: http://www.ncbi.nlm.nih.gov/geo/

Up-regulated or higher (270):
Abhd17c, Acer1, Acod1, Acp3, Acss2, Actb, Adgrg1, Aldh1a3, Aldh3b2, Ankrd1, Arf5, Arg1, Arrdc4, Asprv1, Atg13, Atp13a2, Atp1b1, Atp5f1d, Atp5mc1, Avpi1, B2m, B4galnt1, Bscl2, Btbd3, Calr,
Cat, Cavin1, Cd68, Cd81, Cd99, Cdk2ap2, Cdsn, Cited2, Cldn23, Cldn3, Clic3, Cln6, Cnfn, Copz2, Coro1b, Cpm, Crabp2, Crct1, Cst3, Ctsd, Ddit4, Ddx3y, Dhcr24, Dhcr7, Dmkn,
Duoxa1, Ech1, Eef1a1, Efhd2, Egr2, Ehf, Elovl4, Emp2, Endou, Epcam, Ephx3, Ero1a, Etfb, Fabp5, Fdft1, Fth1, Fut2, Fxyd3, Gapdh, Gchfr, Gdpd1, Glrx, Gltp, Gnb2, Gne,
Gng13, Grhl1, Grhl3, Grina, Gsdma, Gsto1, Gstp1, H2ac7, H2bc13, H2bc14, H2bc3, H2bc7, H2bc9, H3c10, H3c11, H3c2, H3c3, H3c6, H4c16, Hebp2, Herpud1, HIST2H4A, Hopx, Hpgd, Hpse,
Hspb1, Idh2, Ifitm2, Ifitm3, Igfbp7, Il17rc, Il36rn, Irak3, Itm2c, Jund, Jup, Kdm5d, Klk10, Krt17, Krt23, Krt6a, Krt6b, Krt78, Krt80, Krtdap, Lcn2, Lgals3, Limd2, Lratd1, Lrrc26,
Lrrn4cl, Ly6d, Ly6e, Ly6g6c, Lypd3, Lypd5, Mal2, Mapk3, Metrnl, Mknk2, Moxd1, Mpzl2, MT2A, Muc15, Mvb12a, Mvd, Mxd1, Myl12b, Nabp1, Ndrg2, Ndufaf3, Ndufs7, Ndufs8, Nectin4, Nfe2l1,
Niban2, Nipal4, Nt5dc2, Nupr1, P2rx2, Pacsin3, Paqr8, Parm1, Pcdh1, Pdzk1ip1, Pgap2, Pglyrp3, Phyhd1, Pkp1, Plbd1, Plcd1, Pld3, Plekhn1, Plin3, Pof1b, Porcn, Ppdpf, Ppl, Prss22, Prss27,
Psapl1, Psca, Psenen, Pthlh, Ptk6, Pmp22, Pycard, Pycr1, R3hdm4, Rab25, Rab4b, Dsc1, Rdh12, Reep4, Reep6, Rhog, Rmnd5b, Rmrp, RNA28S5, Rnase1, Rnf39, Rnh1, Rny3, Rpl18, Rpl18a,
Rpl39, Rps5, Rras, S100a11, Scand1, Scel, Sdf2l1, SDR16C6P, Sdr9c7, Selenow, Sema3f, Septin5, Sik1, Slc15a1, Slc25a39, Slc31a2, Slc39a8, Slc44a2, Slc5a1, Slc6a9, Smagp, Smim14, Smpdl3a, Snora52, Snord32a,
Snord49b, Snord57, Snord82, Acat2, Spint1, Spint2, Spns2, Sprr2d, Steap4, Sult2b1, Tapbp, Tcn2, Tent5b, Terc, Tex264, Them5, Timp2, Timp3, Tlcd3a, Tmem134, Tmem160, Tmem176a, Tmem176b, Tmem45a, Tmem50b,
Tmem54, Tmprss13, Tmsb4x, Tom1, Trex2, Trim29, Tspan14, Tuba8, Txnip, Uba52, Ucp2, URAHP, Vasn, Vat1, Vdr, Vps28, Wbp2, Xbp1, Ypel3, Zfand6

Down-regulated or lower (270):
Abce1, Afdn, Agpat2, Ahnak, Aif1l, Akap12, Alg10, Anln, Anxa3, Api5, Atf3, Atic, Bcl10, Bnip3l, Cacybp, Camsap2, Capn2, Caprin1, Capza1, Cav1, Ccn1, Ccna2, Ccnd1, Ccnd2, Ccng1,
Cct5, Cct6a, Cct8, Cd44, Cdk6, Cers2, Cfdp1, Chic2, Cks2, Cldn6, Col17a1, Cpa4, Cse1l, Csnk2a2, Cxcl1, Cxcl2, Cxcl3, Dctd, Ddb1, Ddx21, Ddx47, DEFB103A, Dek, Dhrs9, Dhx15,
Dhx9, Dpysl2, Dusp1, Dusp10, Dusp14, Dusp5, Dusp6, Ecm1, Eef1e1, Eftud2, Ei24, Eif2s1, Eif3a, Eif3b, Eif4h, Eif5, Enah, Epgn, Exosc1, Ezh2, F3, Fat1, Flnb, Flrt2, Fst,
Fubp1, Gadd45b, Gart, Glul, Gpr137b, Gprc5a, Gtpbp4, H19, H1f1, Hbegf, Hdgf, Hmga2, Hmgn2, Hnrnpa1, Hnrnpa3, Hnrnpk, Hnrnpu, Hsp90aa1, Hsp90ab1, Hspa4, Hspa8, Hspa9, Hspd1, Hspe1, Huwe1,
Iars1, Ier3, Il1a, Il24, Inhba, Itga2, Itga3, Itga6, Itgav, Itgb4, Jpt2, Klf6, Kpna2, Kpnb1, Krt18, Krt7, Krt75, Lamc2, Lce1c, Lce1e, Lce3b, Lce3c, Ldha, Lims2, Llph,
Lrrc8c, Macf1, Malat1, Map2k3, Map4k5, Mapk1ip1l, Mat2a, Mbnl1, Mdm2, Mex3c, Msn, Mybbp1a, Naa50, Natd1, Ncbp1, Ndrg1, Nfe2l2, Ngf, Nid1, Nifk, Myc, Nop16, Nop56, Nop58, Notch1,
Nploc4, Npm1, Nppb, Nucks1, Nucleolin, Nup153, Odc1, Orc6, Oser1, Ost4, Otud4, Pa2g4, Pabpc1, Pak2, Papola, Pcna, Pdpn, Pds5a, Pgk1, Phlda1, Plk2, Polr1b, Ppa1, Ppbp, Ppid,
Ppp1cc, Ppp2ca, Prep, Prkci, Prmt5, Prnd, Prpf8, Prrc2c, Prrg4, Cap1, Psmb3, Psmb7, Psmd1, Psmd14, Psmd2, Psme3, Ptgs2, Ptma, Pxdc1, Rai14, Ranbp1, Rap1b, Raph1, Rars1, Rbm3,
Rpf1, Rpl23, Rpl4, Rpl6, Rpl7l1, Rpp38, Rps20, Rps7, Rras2, Rrm1, Rrm2, Rrn3, Rsl1d1, Rsu1, S100a6, S100a7a, S100a8, Scarna13, Sema3c, Septin11, Serinc1, Serpinb10, Serpinb2, Serpinb5, Set,
Sf3b3, Sh3bgrl2, Slc12a2, Slc20a1, Slc38a2, Slc6a14, Snai2, Snord14d, Snrpd3, Snu13, Sparc, Sprr1b, Sprr2e, Sprr2f, Sprr2g, Srm, Srrm2, Srsf2, Suz12, Tead1, Tent4b, Tgif1, Thbs1, Thoc3, Tinagl1,
Tm4sf1, Tm9sf3, Tmem131, Tmem184b, Tnfsf15, Tns4, Top1, Tpm4, Tra2b, Tslp, Tsr1, Txndc17, Utp4, Vim, Wdr36, Wdr43, Wdr77, Wnk1, Xpo1, Zfand2a

Gene set: OVOL1 KO MOUSE GSE55072 CREEDSID GENE 2617
Study: GSE55072
